Organism: Homo sapiens
Source: Harmonizome dataset LINCS L1000 CMAP CRISPR Knockout Consensus Signatures
Set type: gene perturbation
Association: gene-gene associations by differential expression of gene A following perturbation of gene B
Measurement: gene expression by L1000 assay

Increased expression (250):
RRAGA, XIC, CHAC1, DNAJA3, ANXA3, SLC38A1, IFI27, GUSBP3, CYTH1, ID3, DYNLL1, MAP7, TM4SF1, PLIN2, FABP4, SMC1A, NFATC3, ABLIM1, CPE, MID1IP1, ARHGAP29, CADM1, CD52, MYO1B, DKK1,
IFI44L, PAWR, HMOX1, CHI3L1, NEAT1, RGCC, FIS1, RHOBTB3, CD55, HSPA1A, ISG15, DOCK9, OXA1L, PEG10, GNAI1, F5, H2BC5, RPS27L, CD40, SCARB2, TMSB15A, AMOTL2, IFIT1, TENT5A, GNAS,
TSC22D2, C1orf56, LAMP3, DPYSL2, AOPEP, TWIST1, CLU, ATF3, BEX1, CTTN, SLC6A14, IFI6, TXNL1, SMAD4, RNASE1, CRIP1, GPR37, RRS1, WSB1, DHRS2, SSBP2, CCNA2, SCD5, ADH1B, PPP2CB,
ID1, CYB5A, RHOB, TUBB2B, INHBB, CLC, ORMDL2, STC2, CDR2L, SGCE, ADGRF5, S100A10, ADM, NOTCH2NLA, IFI44, CXCL10, ID2, PDZD2, SULT1C2, EIF1AX, EMP1, IER5, OAS3, RFTN1, CYP4B1,
TGFBR2, NNMT, GOLGA8A, KDR, MX1, GATA6, FLRT3, KLF6, CD36, ALCAM, WDR7, IL18, MVP, CA2, GLIPR1, PLAAT3, L1CAM, MTUS1, CEMIP, SLC35G2, MAP1LC3B, BTBD3, PEA15, OPHN1, SERPINB5,
F2RL1, RTN2, AKR1B1, ETS2, ZNF652, NPR3, EPAS1, MBD2, OAS2, TIMM8B, FSTL3, NFKBIA, RDX, KMT5B, PLK2, RPS6KA3, ZNF721, TNFRSF12A, SLC38A2, ECM1, DNAJA1, FN1, CALD1, FOLR1, PTGER4,
CUX1, ZDHHC6, OPN3, IFIT3, ZNF281, HACD3, MIR22HG, ASNS, RABGGTB, PLEKHM1, MECOM, FADD, PON3, GAB2, SOX4, NPIPB3, STXBP6, ACKR3, KANK1, AP1S2, KLF9, TGFBI, LMAN1, SCG5, TSC22D1,
ZNF160, HSPB8, PHACTR2, ZKSCAN1, RANBP6, H1-0, GAREM1, SF3B4, EDN1, CHMP5, PPA1, RAPGEF5, TIMP3, YTHDF1, RBM34, EPHA2, ACAA2, KLF4, ZNF302, CEBPB, ERG, KRT7, PPFIA1, MAFB, SRSF10,
SERINC1, PFDN4, GAPDH, PUDP, AREG, NARS1, SOX11, HP, PDCD6IP, CD163, MRPS33, SETD5, GJA1, ATP8B1, HBEGF, TPD52L1, EPHX1, ARF3, EMCN, AUTS2, TXNL4A, RDH14, WASL, CREB1, GMFG,
AP1S1, FASTKD1, PAN2, KRT81, CDA, RNF115, CPB2, PSMA7, NRIP1, SNAI2, MET, SERF2, ZFP36, COX7C, SPINK1, WAPL, CEACAM6, EPB41L4B, ATP5PF, TMEM260, MYC, COX17, SNAPC3, TPP1, TRIM22

Decreased expression (249):
RPS4Y1 CCL5 AKAP8 EIF1AY KDM5D FGFR3 XPO7 SERPINF1 CDC20 GZMK PRF1 PDHX NKG7 HS2ST1 SPINT2 CASP10 KRT19 STEAP1 COPS7A XCL1 TRPM4 CDH1 CD8A MDK IDH2
LOXL1 SNCA RCAN1 ISYNA1 LCN2 LGALS1 IKZF1 BCHE SDC1 DDX3Y CXCL14 IL2RB KRT15 CHRDL1 GNLY GZMH PRR5 MSMB SYNGR3 NBL1 SPARC TARP PTCH1 RAB20 PRPF4
CRISPLD2 ZNF274 LPAR6 NELL2 OLFM4 MAN1C1 SUB1 RARRES1 ACP3 GZMA KLRK1 DENND2B LTF CRYL1 CYRIA ASRGL1 ELF3 FRZB PLCB1 AKAP7 IL2RG DCXR ACTG2 SLC15A2 KRT18
SIRT3 NT5DC2 SFRP1 JCHAIN COL6A2 DLK1 PNMA8A OGFOD3 SLC25A11 EYA2 APOBEC3B SLC6A8 TMEM38B SLC4A1 IL18RAP SCARB1 TFF1 CEBPA COL5A2 EVL MOXD1 DNMT3B CSGALNACT1 FCGRT TENT5C
CD177 TFF3 BPGM SRPX ARG2 MLF1 TFPI PCGF2 TOR3A TGM2 COL1A2 UBE2S NEK4 VCAM1 KLK3 MMP12 PLTP TMEM158 SNX10 MCM6 TPM2 HCLS1 FEZ1 LGALS3 DHTKD1
FBLN1 RNF167 COG7 SLAMF7 PROM1 DIRAS3 NPTXR PIM1 MT1F NAAA ADAMDEC1 LIG1 PRMT1 UAP1 ZSCAN18 NT5E TAPBP BCR PNKP RPS5 TLK1 DLGAP5 PDE9A OLFM1 USP9Y
STAT4 CAPG NIPSNAP2 LTBP1 RBM47 FCGBP SAT1 CNN1 WWTR1 TGFBR3 FAM149A TNS1 AEBP1 PLAAT4 SCNN1A GCLC SCUBE2 MYBL2 MMP1 MUC5B GLDC CES1 GZMB MUC4 LYN
ANPEP IFITM1 AMMECR1 FBXO3 A2M TXNIP ASCL1 C1R KCNMB1 SINHCAF CYBA FOXC1 GDF3 DES ARHGAP32 KLRC3 LPP ALDH9A1 CRYM DPEP1 RUVBL1 CCPG1 FAAH CX3CR1 NLGN4X
KRT5 SPRED2 HNRNPL EPHB4 KLK2 TTC38 MYCL CDK14 CLMN APOBEC3G UBAC1 CXCL5 RRAS2 AMDHD2 CHKB LEFTY1 NANS POSTN FHOD3 NASP GNAL GMDS EPCAM HOXB2 KLRD1
BAD EIF4E NRIP3 GLUD1 RBM38 CSTA IL7R MMP7 JAG2 KLRB1 GPC1 PER3 HNRNPUL1 FLOT1 SLC47A1 C1S CD3E TDP1 WWOX FOLH1B CYP1B1 PRAME PIP KANK2

Gene set: PSTPIP1
proline-serine-threonine phosphatase interacting protein 1. The protein encoded by this gene binds to the cytoplasmic tail of CD2, an effector of T cell activation and adhesion, negatively affecting CD2-triggered T cell activation. The encoded protein appears to be a scaffold protein and a regulator of the actin cytoskeleton. It has also been shown to bind ABL1, PTPN18, WAS, CD2AP, and PTPN12. Mutations in this gene are a cause of PAPA syndrome. [provided by RefSeq, Jul 2008] (NCBI Entrez Gene Database, 9051)
Link: https://ncbi.nlm.nih.gov/gene/9051
